# sulfamerazine-4740

Organism: Homo sapiens
Source: Harmonizome dataset CMAP Signatures of Differentially Expressed Genes for Small Molecules
Set type: small molecule perturbation
Association: gene-small molecule associations by differential expression of gene following small molecule perturbation
Measurement: gene expression by microarray

Increased expression (100):
- AAK1 (AP2 associated kinase 1)
- AAMDC (adipogenesis associated Mth938 domain containing)
- ABCC3 (ATP binding cassette subfamily C member 3)
- ACVR1B (activin A receptor type 1B)
- ADORA1 (adenosine A1 receptor)
- AMACR (alpha-methylacyl-CoA racemase)
- AMPD3 (adenosine monophosphate deaminase 3)
- APOBEC1 (apolipoprotein B mRNA editing enzyme catalytic subunit 1)
- ARAP1 (ArfGAP with RhoGAP domain, ankyrin repeat and PH domain 1)
- ARHGEF10 (Rho guanine nucleotide exchange factor 10)
- BAIAP3 (BAI1 associated protein 3)
- BMP15 (bone morphogenetic protein 15)
- CALD1 (caldesmon 1)
- CASP10 (caspase 10)
- CBLIF (cobalamin binding intrinsic factor)
- CCDC40 (coiled-coil domain 40 molecular ruler complex subunit)
- CD6 (CD6 molecule)
- CDHR2 (cadherin related family member 2)
- CEP135 (centrosomal protein 135)
- CLIC2 (CLIC family member 2)
- CYLD (CYLD lysine 63 deubiquitinase)
- DNALI1 (dynein axonemal light intermediate chain 1)
- DOK2 (docking protein 2)
- EHD2 (EH domain containing 2)
- EPN1 (epsin 1)
- EPYC (epiphycan)
- EVA1B (eva-1 homolog B)
- FBXL7 (F-box and leucine rich repeat protein 7)
- FRMD1 (FERM domain containing 1)
- GABRP (gamma-aminobutyric acid type A receptor subunit pi)
- GAD1 (glutamate decarboxylase 1)
- GAS7 (growth arrest specific 7)
- GFAP (glial fibrillary acidic protein)
- GFI1 (growth factor independent 1 transcriptional repressor)
- GIPR (gastric inhibitory polypeptide receptor)
- GNA15 (G protein subunit alpha 15)
- GPLD1 (glycosylphosphatidylinositol specific phospholipase D1)
- GRIA3 (glutamate ionotropic receptor AMPA type subunit 3)
- GRK5 (G protein-coupled receptor kinase 5)
- GSK3A (glycogen synthase kinase 3 alpha)
- HIC2 (HIC ZBTB transcriptional repressor 2)
- HMGN5 (high mobility group nucleosome binding domain 5)
- HOXB9 (homeobox B9)
- IAPP (islet amyloid polypeptide)
- ID4 (inhibitor of DNA binding 4)
- IFNA14 (interferon alpha 14)
- IGHM (immunoglobulin heavy constant mu)
- ITGA4 (integrin subunit alpha 4)
- JRK (Jrk helix-turn-helix protein)
- KHK (ketohexokinase)
- KIAA1654
- KIF1C (kinesin family member 1C)
- KIR2DS1 (killer cell immunoglobulin like receptor, two Ig domains and short cytoplasmic tail 1)
- KRTAP9-9 (keratin associated protein 9-9)
- LAMB4 (laminin subunit beta 4)
- LENEP (lens epithelial protein)
- LINC00260 (long independently transcribed non-coding RNA 260)
- MAL (mal, T cell differentiation protein (MAL blood group))
- MED25 (mediator complex subunit 25)
- MSR1 (macrophage scavenger receptor 1)
- MTHFR (methylenetetrahydrofolate reductase)
- MTSS2 (MTSS I-BAR domain containing 2)
- NABP1 (nucleic acid binding protein 1)
- NOP14-AS1 (NOP14 antisense RNA 1)
- PIGC (phosphatidylinositol glycan anchor biosynthesis class C)
- PLEKHF1 (pleckstrin homology and FYVE domain containing 1)
- PMCHL1 (pro-melanin concentrating hormone like 1 (pseudogene))
- PPP1R2C (PPP1R2 family member C)
- PPP1R37 (protein phosphatase 1 regulatory subunit 37)
- PSCA (prostate stem cell antigen)
- PTPRM (protein tyrosine phosphatase receptor type M)
- RAB3B (RAB3B, member RAS oncogene family)
- RAC2 (Rac family small GTPase 2)
- RASGRP2 (RAS guanyl releasing protein 2)
- RERE (arginine-glutamic acid dipeptide repeats)
- RFPL1 (ret finger protein like 1)
- RGS10 (regulator of G protein signaling 10)
- RGS20 (regulator of G protein signaling 20)
- SCAPER (S-phase cyclin A associated protein in the ER)
- SCN10A (sodium voltage-gated channel alpha subunit 10)
- SEMA4G (semaphorin 4G)
- SERHL2 (serine hydrolase like 2)
- SLC12A4 (solute carrier family 12 member 4)
- SLC13A3 (solute carrier family 13 member 3)
- SLC14A2 (solute carrier family 14 member 2)
- SLC30A3 (solute carrier family 30 member 3)
- SLCO3A1 (solute carrier organic anion transporter family member 3A1)
- SNED1 (sushi, nidogen and EGF like domains 1)
- SORBS2 (sorbin and SH3 domain containing 2)
- SSX1 (SSX family member 1)
- TBX5 (T-box transcription factor 5)
- TECPR2 (tectonin beta-propeller repeat containing 2)
- THOC5 (THO complex subunit 5)
- TLX2 (T cell leukemia homeobox 2)
- TMPRSS4 (transmembrane serine protease 4)
- TRMT9B (tRNA methyltransferase 9B (putative))
- TRPM2 (transient receptor potential cation channel subfamily M member 2)
- TSPAN9 (tetraspanin 9)
- ZNF362 (zinc finger protein 362)
- ZNF76 (zinc finger protein 76)

Decreased expression (99):
- NKX3-2 (NK3 homeobox 2)
- FRK (fyn related Src family tyrosine kinase)
- CFAP44 (cilia and flagella associated protein 44)
- PDIA3 (protein disulfide isomerase family A member 3)
- SMR3A (submaxillary gland androgen regulated protein 3A)
- IFI6 (interferon alpha inducible protein 6)
- BRAF (B-Raf proto-oncogene, serine/threonine kinase)
- B9D2 (B9 domain containing 2)
- CPAP (centrosome assembly and centriole elongation protein)
- WDR62 (WD repeat domain 62)
- RAI2 (retinoic acid induced 2)
- ANKFY1 (ankyrin repeat and FYVE domain containing 1)
- SLC25A21 (solute carrier family 25 member 21)
- PLA2G3 (phospholipase A2 group III)
- HOXC10 (homeobox C10)
- HIRA (histone cell cycle regulator)
- ARID3B (AT-rich interaction domain 3B)
- ZNF16 (zinc finger protein 16)
- THBS3 (thrombospondin 3)
- ZNF701 (zinc finger protein 701)
- ITGA3 (integrin subunit alpha 3)
- DGKE (diacylglycerol kinase epsilon)
- ELSPBP1 (epididymal sperm binding protein 1)
- ZNF204P (zinc finger protein 204, pseudogene)
- HSD17B14 (hydroxysteroid 17-beta dehydrogenase 14)
- LGALS4 (galectin 4)
- ETNK2 (ethanolamine kinase 2)
- PLEKHA2 (pleckstrin homology domain containing A2)
- TMEM254 (transmembrane protein 254)
- SLC6A14 (solute carrier family 6 member 14)
- BCAS1 (brain enriched myelin associated protein 1)
- SDC3 (syndecan 3)
- CHST7 (carbohydrate sulfotransferase 7)
- USP36 (ubiquitin specific peptidase 36)
- ZKSCAN3 (zinc finger with KRAB and SCAN domains 3)
- ZNF816 (zinc finger protein 816)
- MTERF1 (mitochondrial transcription termination factor 1)
- SRD5A3 (steroid 5 alpha-reductase 3)
- ZNF37BP (zinc finger protein 37B, pseudogene)
- SAMD9 (sterile alpha motif domain containing 9)
- KIAA0319L (KIAA0319 like)
- INCENP (inner centromere protein)
- PREX2 (phosphatidylinositol-3,4,5-trisphosphate dependent Rac exchange factor 2)
- RNF208 (ring finger protein 208)
- TNKS2 (tankyrase 2)
- CEP97 (centrosomal protein 97)
- CUZD1 (CUB and zona pellucida like domains 1)
- ZBTB33 (zinc finger and BTB domain containing 33)
- DAPP1 (dual adaptor of phosphotyrosine and 3-phosphoinositides 1)
- NR1H3 (nuclear receptor subfamily 1 group H member 3)
- MAP3K8 (mitogen-activated protein kinase kinase kinase 8)
- LY6G6C (lymphocyte antigen 6 family member G6C)
- LINC00339 (long independently transcribed non-coding RNA 339)
- EFNA3 (ephrin A3)
- CIRSR (corepressor of RBPJ and splicing regulator)
- PRSS22 (serine protease 22)
- PDPR (pyruvate dehydrogenase phosphatase regulatory subunit)
- AGMAT (agmatinase (putative))
- ARHGDIG (Rho GDP dissociation inhibitor gamma)
- SLC4A8 (solute carrier family 4 member 8)
- HMOX1 (heme oxygenase 1)
- MTNAP1 (mitochondrial nucleoid associated protein 1)
- IDI2-AS1 (IDI2 antisense RNA 1)
- CAMK1 (calcium/calmodulin dependent protein kinase I)
- OLFML2A (olfactomedin like 2A)
- ERMAP (erythroblast membrane associated protein (Scianna blood group))
- ABHD14A (abhydrolase domain containing 14A)
- SAYSD1 (SAYSVFN motif domain containing 1)
- RIPK1 (receptor interacting serine/threonine kinase 1)
- STRN (striatin)
- PLEKHB1 (pleckstrin homology domain containing B1)
- MTA2 (metastasis associated 1 family member 2)
- ADAP2 (ArfGAP with dual PH domains 2)
- NFKBIL1 (NFKB inhibitor like 1)
- R3HCC1L (R3H domain and coiled-coil containing 1 like)
- ATP8B2 (ATPase phospholipid transporting 8B2)
- H4C4 (H4 clustered histone 4)
- SEMA4A (semaphorin 4A)
- NDST2 (N-deacetylase and N-sulfotransferase 2)
- CSF1R (colony stimulating factor 1 receptor)
- DPY19L1P1 (DPY19L1 pseudogene 1)
- MAB21L4 (mab-21 like 4)
- PARP16 (poly(ADP-ribose) polymerase family member 16)
- NEUROD4 (neuronal differentiation 4)
- TAF13 (TATA-box binding protein associated factor 13)
- SP1 (Sp1 transcription factor)
- ADPRM (ADP-ribose/CDP-alcohol diphosphatase, manganese dependent)
- SPINK5 (serine peptidase inhibitor Kazal type 5)
- ZNF675 (zinc finger protein 675)
- CAPRIN2 (caprin family member 2)
- CRY2 (cryptochrome circadian regulator 2)
- GPATCH2L (G-patch domain containing 2 like)
- GBP2 (guanylate binding protein 2)
- PIP5K1A (phosphatidylinositol-4-phosphate 5-kinase type 1 alpha)
- ZNF286A (zinc finger protein 286A)
- GID4 (GID complex subunit 4 homolog)
- CCDC6 (coiled-coil domain containing 6)
- CD8A (CD8 subunit alpha)
- PEX26 (peroxisomal biogenesis factor 26)
